Set: BRD-K02708799_GSK-1059615_HME1_3_h_0.12_um
Species: Homo sapiens
Database: Harmonizome dataset LINCS L1000 CMAP Signatures of Differentially Expressed Genes for Small Molecules
Set type: small molecule perturbation
Association: gene-small molecule associations by differential expression of gene following small molecule perturbation
Measurement: gene expression by L1000 assay

Increased expression (50):
NTS, PNRC1, TSC22D3, 1060P11.3, NID2, HOXC6, IFI16, ANXA1, COL3A1, CITED2, CTH, CDKN1B, RHOB, ATF3, ID4, BTG1, PTN, DNAJB2, MDFIC, WNT5A, CYP1B1, KLF2, TFPI, IL6ST, SLC17A7,
FOSB, IGF1R, VCAN, AGR2, RAD21, GAS1, PLS3, PLAAT3, TBX3, ETV1, CCN2, NUPR1, AMIGO2, CRYBG1, NPTXR, EGR1, COL5A2, PDCD4, GPER1, ABHD4, NMRK1, TNFAIP6, DUSP1, EAPP, HOXA5

Decreased expression (28):
CCNE2, CD93, CDC25A, CHGB, CLIC5, CXCL14, CYTL1, FXYD3, GAL, GPX3, HBB, HK2, IGL, IL1R2, JMJD6, LYSET, MAT2A, MN1, MSMO1, MYCN, NOP16, PCP4, PFKFB3, PODXL, SLPI,
SPP1, SV2C, TIMM9
